BRD-K74931283_-666_PC3_6.0_h_10.0_um
Homo sapiens, Harmonizome dataset LINCS L1000 CMAP Signatures of Differentially Expressed Genes for Small Molecules

Set type: small molecule perturbation
Association: gene-small molecule associations by differential expression of gene following small molecule perturbation
Measurement: gene expression by L1000 assay

Increased expression (22):
- COBL (cordon-bleu WH2 repeat protein)
- CYP1B1 (cytochrome P450 family 1 subfamily B member 1)
- HEPH (hephaestin)
- 1060P11.3
- PENK (proenkephalin)
- STIMATE (STIM activating enhancer)
- JCHAIN (joining chain of multimeric IgA and IgM)
- CXCL5 (C-X-C motif chemokine ligand 5)
- ZSCAN18 (zinc finger and SCAN domain containing 18)
- CLDN3 (claudin 3)
- PTPRD (protein tyrosine phosphatase receptor type D)
- CXCL2 (C-X-C motif chemokine ligand 2)
- HMOX1 (heme oxygenase 1)
- XYLT1 (xylosyltransferase 1)
- POSTN (periostin)
- CCL20 (C-C motif chemokine ligand 20)
- TFF1 (trefoil factor 1)
- VCAM1 (vascular cell adhesion molecule 1)
- IFI27 (interferon alpha inducible protein 27)
- MLF1 (myeloid leukemia factor 1)
- STC2 (stanniocalcin 2)
- CXCL3 (C-X-C motif chemokine ligand 3)

Decreased expression (15):
AQP3, HOXA10, HPGD, HSPA1A, KIF14, KIF20A, OBSL1, RBMS1, RRS1, SEMA3C, SOX4, TGFB1, TKT, TMEM45A, TNFSF10
